Organism: Homo sapiens
Source: CM4AI KOLF21J CRISPRi Gene Perturbation Atlas, Harmonizome

Up-regulated genes (227):
ABCC12, ABTB1, ACOT12, ACSM1, ADAM20, ADGRD1, ADRA2A, ALAS2, ALDH3B1, AMER2, ANPEP, APLN, ARSI, ASCL2, ASMT, B9D2, BMP3, BTBD16, BTC, C10orf105, C17orf114, CAGE1, CALHM5, CARD9, CCDC17,
CCDC198, CCDC38, CCDC62, CD209, CD274, CD37, CD70, CDCP2, CDSN, CELF3, CES4A, CIMIP2C, CKM, CLCF1, CLEC19A, CLIC5, CLPSL1, COASY, CPLX1, CPO, CSAG3, CSTL1, CT55, CYP3A43, DAW1,
DBH, DMRT1, DPF3, EBF4, EDAR, EIF2S3B, ELFN2, EOMES, ERICH6B, ERVFRD-1, ETFBKMT, EVI2A, EXOC3L2, EZHIP, FAM181B, FAM209B, FAM240C, FAS, FER1L6, FGF4, FILIP1, FOXA2, FOXJ1, FOXQ1, FPR1,
FUT5, GAD2, GAS6, GNAT3, GOLGA6C, GPAM, GPR162, GPR68, GRIN3A, GRM6, GZMM, H2BK1, HIP1R, HLA-DMB, HMGB4, HS3ST1, HSF5, HSH2D, IFIT1B, IL11RA, IL12A, IL1RAPL1, INPP5K, INSR, IRX1,
ITK, IZUMO4, KAZALD1, KCNJ9, KCNT1, KCTD15, KIAA2013, KLC4, KLHL35, KRT3, LCT, LGALS7B, LIPC, LOXL4, LRIT3, LRRK2, LRTM3, LSMEM1, LTK, LVRN, LY6G6C, LY6G6D, MAGEB3, MARCHF10, MEIKIN,
MISFA, MRPS18C, MS4A13, MS4A4E, NAGS, NBPF1, NECAB3, NHLH1, NLRP1, NOBOX, NOG, NOS2, NRROS, NUMB, NXPE1, NYX, OR2A1, OR52P1, OR5B2, OSGIN1, P2RX2, P2RY2, PACS1, PCDHGB2, PEAR1,
PIP, PLA2G1B, PLAUR, PLCD4, PLK5, PNLIPRP3, PNMA6A, POU3F2, PPP1R3A, PRELID3B, PRG4, PRPF39, PRSS22, PSTPIP1, PTPN22, RAB11FIP2, RAB3IL1, RD3, REN, RFPL2, RFPL3, RHCE, RNASE9, RNASEH2C, RNF113B,
ROM1, RTL5, S100G, SCML4, SCNN1G, SDS, SEC63, SETX, SFRP4, SLC22A4, SLC26A4, SLC27A4, SLC38A12, SLC39A5, SMIM10L1, SMIM22, SMPX, SNAI2, SPINK14, SPINK9, SPMIP3, SSTR1, SSTR5, STAR, STEAP4,
TAPBPL, TBPL2, TBX15, TEKT5, TEX101, TG, TMEM45B, TMEM72, TNFSF4, TRERF1, TRIM15, TRIM24, TRPV3, TSPAN32, TTC16, TUBGCP3, UCN, UNC93A, WEE2, ZC2HC1B, ZC3H11B, ZCCHC18, ZDHHC11B, ZNF416, ZNF467,
ZNF518B, ZNF98

Silenced gene: TENM3
